Organism: Homo sapiens
Source: Enrichr library LINCS L1000 Chem Pert
Set type: genes differentially expressed after treatment with a drug or compound
Resource: https://clue.io/

Up-regulated or higher (27):
- ARL4C (ARF like GTPase 4C)
- CAMK2N1 (calcium/calmodulin dependent protein kinase II inhibitor 1)
- CCND1 (cyclin D1)
- CDH1 (cadherin 1)
- CHGB (chromogranin B)
- COL13A1 (collagen type XIII alpha 1 chain)
- EMP1 (epithelial membrane protein 1)
- FERMT1 (FERM domain containing kindlin 1)
- GALNT12 (polypeptide N-acetylgalactosaminyltransferase 12)
- GLRX (glutaredoxin)
- GRIA2 (glutamate ionotropic receptor AMPA type subunit 2)
- HMGA1 (high mobility group AT-hook 1)
- HMGA2 (high mobility group AT-hook 2)
- IGKV4-1 (immunoglobulin kappa variable 4-1)
- MAL (mal, T cell differentiation protein (MAL blood group))
- MBP (myelin basic protein)
- MUC5B (mucin 5B, oligomeric mucus/gel-forming)
- NELL2 (neural EGFL like 2)
- NQO1 (NAD(P)H quinone dehydrogenase 1)
- NT5E (5'-nucleotidase ecto)
- RGCC (regulator of cell cycle)
- SNAP25 (synaptosome associated protein 25)
- SPON1 (spondin 1)
- STMN2 (stathmin 2)
- TARBP1 (tRNA guanosine 2 -O-methyltransferase TARBP1)
- TGFBR2 (transforming growth factor beta receptor 2)
- USP7 (ubiquitin specific peptidase 7)

Down-regulated or lower (52):
MSMO1, LYZ, SQLE, SPINK2, DAPK1, ATF3, ALCAM, S100A8, DDX17, IL32, CMAHP, ACTC1, CYP1B1, FST, CFB, GBP1, KRT17, GPNMB, SOD2, BST2, CFLAR, RHOB, HLA-DQA1, CYP51A1, HMGCS1,
TIMP1, CCDC92, LOX, SERPINB2, NFKBIA, IFI27, TPD52L1, MEIS2, IGFBP3, IFI30, PNMA2, TLE4, PDIA3, DNAJB2, LCN2, HBB, VTCN1, SNAI2, TMEM45A, CHI3L1, PTGER4, IGFBP5, MN1, NR1H2, DCN,
GSTM3, STAT1

Gene list: LJP007 HA1E 24H-OSI-930-3.33
